Gene list: Belinostat_SW 1088
Species: Homo sapiens
Database: Harmonizome dataset Tahoe Therapeutics Tahoe 100M Perturbation Atlas
Description: Belinostat perturbation in SW 1088 cell line (Tahoe Therapeutics)
Set type: drug perturbation
Association: gene-drug perturbation associations by differential expression of gene following drug perturbation
Measurement: gene expression by RNA-seq

Increased expression (100):
AKAP9, COL6A3, STC1, ELL2, B2M, ZBTB20, DSCAM, HDLBP, EXT1, GOLGA4, UBA6, SEC31A, FUS, ERO1A, SLC2A3, RAB1A, NRXN3, AFF4, MYH9, HOOK2, ESYT2, CANX, RARS1, TANC1, IGFBP5,
COPB1, ANXA2, TOM1L2, NEDD4L, TTC3, SDC4, FNDC3B, CFDP1, YWHAZ, HIVEP3, FN1, PCCA, COG5, IMMP2L, ZCCHC7, HPCAL1, AP3B1, RLF, ITCH, MAP3K20, SLC4A7, COG6, ITGB1, ANLN, STK4,
SSR1, STAT3, PTMA, KDM3A, ANKIB1, MORF4L2, ADM, RTN4, CTNND1, NAMPT, CARD16, AP2B1, DPYD, ACBD3, IL1RAPL1, LONP2, THRAP3, IQGAP1, RABGEF1, ARRDC3, HLA-C, CHD9, ERC1, LGALS1, ACTN4,
PABPC1, ARF4, TRA2A, PMM2, GPR107, ERC2, NOTCH2, PRSS23, CAMKMT, CLIC4, MAP2K1, ARID4B, CTSB, FOXO3, HBS1L, YME1L1, LMAN1, SEC13, CSDE1, MBD5, USP53, WTAP, C1R, PTPN1, AVL9

Decreased expression (100):
IGFBP3, VIM, HSP90B1, LMNA, TOP2A, LRRFIP1, CXCL8, HSP90AA1, SMURF1, TRIO, TMSB10, TGFBI, NAV1, RPL28, ENO1, PKM, RHEB, BSG, COL1A1, DDIT4, POTEF, RPL37A, MYL12B, ZMIZ1, BZW2,
CALD1, TMEM158, HIF1A, PURB, MMAB, RPL32, USP47, EIF5B, DSTN, FBXO11, ZEB1, AAK1, H3-3B, SPAG9, SMAD3, WNT5A, PDE4D, TNKS, YWHAB, EFNA5, PDS5B, DPYSL2, RPL36A, GBE1, ETV6,
ADAM9, RPL23, PTGES3, NDRG1, KIAA0319L, REV3L, KDM6A, COL6A1, PEAK1, IGF1R, KMT2C, SLC8A1, TRIM9, ATXN2, NT5C2, UBTD2, HSPA5, PUM1, RPS10, NHSL1, ARF6, LOX, RAB10, MAPK8, CERT1,
SMURF2, CACNA1C, PTPN12, ANKHD1, MAP4, SPATS2L, VPS72, PDZD2, ZC3HAV1, CAPN2, ARHGAP17, MON2, DDX1, IGF2BP3, ITGA5, SQSTM1, EGFR, FTL, XRCC4, NPAS2, EIF4G2, TPI1, MORC3, RAI1, MXI1
